# tolmetin-4167

Organism: Homo sapiens
Source: Harmonizome dataset CMAP Signatures of Differentially Expressed Genes for Small Molecules
Set type: small molecule perturbation
Association: gene-small molecule associations by differential expression of gene following small molecule perturbation
Measurement: gene expression by microarray

Increased expression (99):
ABI2, ADGRG1, AGT, ALOX15B, APPBP2, ATP10B, ATP1A2, BUD31, CACNA1I, CALB1, CALCR, CAMKK2, CASP10, CCDC181, CEACAM5, CFLAR, CHI3L2, CHST2, CLCN4, CLCN6, CNOT2, COL13A1, CST4, CXCL8, CYP2A6,
DMPK, EDN1, ELL2, ELP6, ERG28, ESR1, FAM153A, FASLG, FCMR, GBP1, GLDC, GPR85, GRM7, GUCY1A2, H2BC14, HDAC7, HES2, HPGD, HTR1E, IL23A, IL33R, ITGA7, ITM2C, KALRN, KCNJ2,
KCNJ8, LCMT2, LRCH4, LYL1, MAPK7, MAU2, MED18, MED25, MEG3, MPZ, MTCL2, NPR2, OR2H2, OR52A1, PCDH1, PCDHA9, PDE10A, PLEKHG3, PLSCR2, PML, POFUT1, PRB3, PRDX2, PRKG2, PSMB2,
PTGDS, PTGIS, RALGPS2, RBBP4, REEP2, RNF125, S100A8, SATB2, SCN8A, SEMA5A, SLC1A7, SLC24A1, SLC5A12, SMARCA1, SSX1, SYMPK, TACSTD2, TBX6, TRBC1, USP29, ZER1, ZMIZ2, ZNF44, ZNF862

Decreased expression (97):
ADAMTS12, ADAMTS13, ADAMTS5, AP1S1, ARC, ATG10, BATF, CAMK4, CCDC71, CFAP70, CHST8, CPB2, CRY2, CUL9, CYP26B1, DCAF13, DCAF4, DCBLD2, DNAJA4, DNMT3A, EFNA3, EPB41L5, ERCC2, FAM169A, FLJ22184,
FOXI1, GAMT, GFI1, GNAZ, GNG7, GNL3LP1, GSPT2, GSTCD, GSTM2, HNRNPA3P1, HOXC4, HTR1F, IL18, ITGA3, KCNN1, KEL, KIAA0319L, KLHL29, KLRG1, KRT83, LATS1, LEFTY2, LIMS2, LZTR1, MAGEA3,
MDM4, MRPS18C, MTCP1, N4BP2L2-IT2, NACA2, NEUROD1, NOD1, NOS1AP, OCA2, OR2B6, PADI1, PARG, PCDHB3, PIP5K1A, POM121, PRAMEF11, PREX2, RPH3A, SCN10A, SCN1B, SGCE, SLC34A2, SLC66A1, SLC7A2, SLC7A9,
SNTA1, SP1, SYCE1L, TAS2R4, TCN1, TGFBR1, TGFBR3, TGFBRAP1, TLR2, TMEM242, TRIM25, TRPC5, TRPM2, USB1, VIM, VWA1, WDR62, WNT16, ZBTB22, ZNF197, ZNF23, ZNF480
